Set: HUS1
Species: Homo sapiens
Database: Harmonizome dataset CM4AI KOLF21J CRISPRi Gene Perturbation Atlas
Description: HUS1 checkpoint homolog (S. pombe). The protein encoded by this gene is a component of an evolutionarily conserved, genotoxin-activated checkpoint complex that is involved in the cell cycle arrest in response to DNA damage. This protein forms a heterotrimeric complex with checkpoint proteins RAD9 and RAD1. In response to DNA damage, the trimeric complex interacts with another protein complex consisting of checkpoint protein RAD17 and four small subunits of the replication factor C (RFC), which loads the combined complex onto the chromatin. The DNA damage induced chromatin binding has been shown to depend on the activation of the checkpoint kinase ATM, and is thought to be an early checkpoint signaling event. Alternative splicing results in multiple transcript variants. [provided by RefSeq, Feb 2011] (NCBI Entrez Gene Database, 3364)
Set type: gene perturbation
Association: gene-gene perturbation associations by differential expression of gene A following perturbation of gene B
Measurement: gene expression by RNA-seq

Increased expression (309):
KLLN, SLC24A4, SCN10A, CBLN1, LYG2, CFAP43, SPDYE16, SPAG4, GPR139, GRIN3A, SFRP5, ZNF385C, INHBA, ABCA2, HRG, FTCD, CD101, WLS, SFXN3, CDKN2D, CCDC60, IQCJ, KREMEN2, SVOPL, ZNF221,
H4C12, SPMIP11, LINC02798, TTC29, CHST2, CFB, KCNJ8, TBX15, AZGP1, STRIP1, NPIPA6, CCDC68, DUSP13B, SPOCD1, LRG1, DUSP15, HGD, LOC124903233, FAM167A, SLC26A4, IRF4, KNG1, CD19, LRRC66, CYP2A13,
NXPH4, BTC, PON1, NOXO1, ENPP3, OPRL1, C16orf86, ATP8B4, TMEM121, LGR6, COL15A1, NPIPA8, IDUA, GRIN2C, RASSF5, GALR3, TMC8, PRSS36, CATSPERT, SPNS2, CSP2, CFAP144, GPR26, SERF1A, RAPSN,
CA4, GADL1, DRP2, PTGER4, CIMIP4, SHISA7, GSTT2, ACP3, RD3, SLC2A9, APOBEC3G, PROZ, ASB4, RASD2, OR52E5, NGEF, F5, OR7D2, POU2AF3, CCDC191, INKA1, DUSP2, PSPN, TEPSIN, OTOF,
AANAT, HBG2, CCER2, PNLIPRP2, TRPC7, UNC5CL, TENT5D, HEY1, NSG2, GLIPR1L2, CFAP157, MINDY4B, CLDN9, LTBP2, PTPRQ, NCAN, KRTDAP, ARHGDIB, MAP3K6, ATG2A, PIGZ, FER1L6, SLC6A18, ZBTB12, PEAK3,
SLC12A1, FAM186A, KLRF1, MC1R, CFAP107, PDE1A, PRH1-TAS2R14, TLR5, CATSPERD, SLC22A25, MUCL3, CKM, CHRD, MSR1, LYL1, PRAM1, PTGDR, BAHCC1, PRSS54, BOLL, HSPB9, SULT2B1, NGFR, AMER2, SLC31A2,
TEX12, TICAM1, SLC8A3, ITPKA, ILDR1, KCNJ11, MUC4, CFAP47, PXT1, FUT3, C2CD4D, GABRR1, CASS4, PLSCR2, HBE1, MYO3B, OPRK1, HCRT, MKRN3, IL21R, KLHL1, CYP2C18, FAM177B, SPINK9, CCDC158,
CPZ, HSD17B1, DCAF12L2, STAB2, GP1BB, PCDHGB4, ALDH3B1, NACA2, SLC47A1, DUOX2, PSTPIP1, CNRIP1, ABI3, MEIS1, GPR78, PLA2G2C, SERPINB3, SLA, SLC25A29, SERPINB4, KLHDC1, ADAM18, WAS, CCDC83, RAD9B,
CCDC170, NICN1, IL18R1, SLC17A6, ADRA2A, ARID5A, PANO1, WNT3, FGF6, NLRP3, KIF19, NTNG2, IZUMO1R, ALOX15B, TP63, ANXA1, AHSG, GDPD3, GREM1, TGM1, GABRG1, C10orf90, NOTCH4, KIF12, TMEM253,
RAB7B, SLC38A8, VWC2L, LTB4R, SLC22A23, ST3GAL5, MATK, OGA, SESN1, MAPK8IP1, SH3BP4, NECTIN3, CUEDC2, SHISA4, AGT, CACNA1E, CLDN20, TMEM39A, FNDC3A, PAM16, ARHGAP9, MAP10, CCNG1, SSNA1, PLPPR4,
SP4, ZBTB17, OLFML2B, MKI67, CERT1, CHRM3, ZNF692, CDH3, ANOS1, ZNF75A, TAFAZZIN, PPAN, KLHL8, TIMM23B, DOP1B, CKAP2, CENPF, PCNX2, TAFA2, TRMT1L, DYNC2LI1, PIK3C2B, CCL26, MORN4, ELOB,
ADAMTSL1, H2BC18, SNTG1, PVALB, IER3, CYP39A1, SLC19A3, RCAN1, SCD5, CHEK2, CCDC169, ABHD4, H1-2, PLEKHA4, POMT2, JPH3, GABPB1, FBXL5, PLK1, TMEM259, ATF1, CEP162, TXNRD1, TFE3, GPR176,
STEAP3, CIT, ARHGEF19, PYGL, ISG20, ACADSB, PAIP2, SUGP2, ZBTB2

Decreased expression (137):
DFFB, TMEM35A, ZNF408, ATF6, NMNAT1, SPSB1, HRH3, PKD1L3, WNT2B, STK32A, UGT3A1, PDE4B, BRIP1, RBMS2, ITPRIP, CD74, SLC39A10, MGAT2, OGDHL, NAALAD2, ZNF205, FIGNL1, CLEC2L, CNTNAP3B, ZNF324,
PM20D1, TOMM40L, COQ6, KCNK13, GPNMB, MORN3, BTBD17, INPP5J, MICALL2, VWA5B1, OR3A2, NANOGP8, TNFRSF19, NFKB2, TMEM17, IAPP, SAMD14, GPR82, LHX8, ADORA2A, SPATA20, PPP1R42, HCLS1, LRRC36, TIPARP,
FRZB, CDH6, FGF23, RIPOR1, ZNF597, HSD17B3, PIGV, RETSAT, CLDN34, DGKD, MASTL, SRPX, DRC8, MYO10, ZNF138, PI4KB, NDUFV1, IDNK, GALE, ALG10, CTSH, SFR1, GNG3, CTH, ADAMTS16,
RPN1, SRD5A3, DMC1, AP1M1, IQCK, UTP20, ZCCHC24, PPP2R2B, PROS1, TOP3A, MFF, NEMP1, EFNB3, DPYSL5, CLDN19, ABCC8, ANKDD1B, ATP2A3, AIG1, BMP7, FAHD2B, TCF7L1, MACIR, P2RY1, FREM1,
PHF1, CCDC141, FNBP1, PIH1D1, COQ5, PLPPR3, TATDN1, MAPK3, LHFPL1, SACK1E, DLL1, RPL34, NLN, GLI3, DCTN4, ANKRD13C, PTCH1, PSMA1, PCGF3, SNX6, PSMB3, MPV17, MYO19, UBTF, ANKRD9,
GAL, NUP210, TOPORS, CHKA, CAND1, CARS2, WDR76, GRIA1, MMD, OLA1, MTOR, PLRG1
